Organism: Homo sapiens
Source: Harmonizome dataset Carcinogenome Chemical Perturbation Carcinogenicity Signatures
Set type: small molecule perturbation
Association: gene-small molecule perturbation associations by differential expression of gene following small molecule perturbation
Measurement: gene expression by L1000 assay

Increased expression (45):
ST3GAL5, CDPF1, CSK, CHN1, EPHA3, RPL39L, ADRB2, DYNLT3, INPP4B, NUDT9, PHKA1, MVP, GPER1, ALAS1, FCHO1, ABHD4, TIMP2, INPP1, E2F2, CIAO3, DHX29, ABCC5, STK10, TXNRD1, UBQLN2,
MYLK, ZNF536, CCL2, CDK6, CLPX, TPD52L2, CCP110, SQSTM1, DUSP6, BLCAP, P4HTM, BZW2, ITIH5, TDRD1, CEBPD, STEAP4, CBR1, UFM1, CYCS, NMU

Decreased expression (47):
- NGRN (neugrin, neurite outgrowth associated)
- ISOC1 (isochorismatase domain containing 1)
- AURKB (aurora kinase B)
- TCTN1 (tectonic family member 1)
- PLEKHJ1 (pleckstrin homology domain containing J1)
- CCNB2 (cyclin B2)
- EIF5 (eukaryotic translation initiation factor 5)
- STUB1 (STIP1 homology and U-box containing protein 1)
- SUV39H1 (SUV39H1 histone lysine methyltransferase)
- ADI1 (acireductone dioxygenase 1)
- USP6NL (USP6 N-terminal like)
- BNIP3 (BCL2 interacting protein 3)
- VDAC1 (voltage dependent anion channel 1)
- PLK1 (polo like kinase 1)
- ZW10 (zw10 kinetochore protein)
- SOAT2 (sterol O-acyltransferase 2)
- CDK1 (cyclin dependent kinase 1)
- SYNE2 (spectrin repeat containing nuclear envelope protein 2)
- MELK (maternal embryonic leucine zipper kinase)
- COG2 (component of oligomeric golgi complex 2)
- DNAJA3 (DnaJ heat shock protein family (Hsp40) member A3)
- ZNF586 (zinc finger protein 586)
- MYBL2 (MYB proto-oncogene like 2)
- BNIP3L (BCL2 interacting protein 3 like)
- COPS7A (COP9 signalosome subunit 7A)
- TOP2A (DNA topoisomerase II alpha)
- HADH (hydroxyacyl-CoA dehydrogenase)
- PYCR1 (pyrroline-5-carboxylate reductase 1)
- DDIT4 (DNA damage inducible transcript 4)
- CAB39 (calcium binding protein 39)
- CCNA2 (cyclin A2)
- TROAP (trophinin associated protein)
- PSRC1 (proline and serine rich coiled-coil 1)
- LBR (lamin B receptor)
- CDC25B (cell division cycle 25B)
- SLC37A4 (solute carrier family 37 member 4)
- GNA11 (G protein subunit alpha 11)
- KIF14 (kinesin family member 14)
- MYL9 (myosin light chain 9)
- SPAG4 (sperm associated antigen 4)
- NT5DC2 (5'-nucleotidase domain containing 2)
- DNASE1L2 (deoxyribonuclease 1 like 2)
- PCNA (proliferating cell nuclear antigen)
- NUP85 (nucleoporin 85)
- DIO3 (iodothyronine deiodinase 3)
- ALDOC (aldolase, fructose-bisphosphate C)
- CDKN1B (cyclin dependent kinase inhibitor 1B)

Gene list: CRCGN012_HEPG2_24H:D02
3-chloro-4-(dichloromethyl)-5-hydroxy-2(5h)-furanone 20.5 um perturbation at 24 h in HEPG2 (Carcinogenome)
